Organism: Mus musculus
Source: Enrichr library RNAseq Automatic GEO Signatures Mouse
Set type: genes differentially expressed between conditions of a GEO RNA-seq study

Up-regulated or higher (250):
Gimap7, Hopx, Atf6, Rgs1, Rps12-ps3, Arhgef3, Golim4, Chsy1, Klrc1, Iqgap2, Gzmk, Sidt1, Stmn1, Sorl1, Sla, St3gal6, Dmrta1, Pou6f1, Txndc5, Il10rb, Cd22, Pik3r5, Efhd2, Serinc3, Itgal,
Mki67, Cobll1, Nrp1, Lcp1, Cxcr3, Nabp1, Rnf138, Itgb1, Thtpa, Ly6a, Klra7, Runx2, Ywhaq, Tmem131l, Cd44, Spata13, Ccr2, Stat4, Acot7, Bcl2l1, Katnb1, Hmgb2, Apobr, Plek, Gdf11,
Man2a1, Gramd2b, Lgals1, Ighm, Il2rb, Hs3st3b1, Rgs3, Ccdc50, Sntb2, Ppp1r12a, Ccnd3, Ppp1r9b, Anxa2, Chst11, Arsb, Cyfip2, Dennd4a, Zfhx2, Gas7, Gnptab, Cdc42ep3, Slc9a9, D16Ertd472e, Atp8b4, Id2,
Bltp3b, Naip2, Klra6, Abcb1a, Sub1, S100a6, Prf1, Bhlhe40, Ly6e, Pfkp, Armc7, Capn2, Atxn1, Zeb2, Samd3, Ttc7b, Klra1, Usp48, Mfsd6, Plekhm3, Tbx21, Rap1gap2, Myb, Smad3, Pik3ap1,
Itgb2, Ikzf3, Baiap3, Prss12, Gata3, Il7r, Stk39, Endod1, Cxcr5, Yes1, Scart1, Ahnak, Gvin2, Dlg5, Prkca, S100a10, Adora2a, Nek7, Ehd3, B4galt5, Lpin1, Hip1, Rpl29, Fyn, Klre1,
Ccr5, Serpina3g, Il18rap, Crtam, Nkg7, Il18r1, Map3k8, Dock5, Prr13, Inpp5d, Nfatc2, Ppp3cc, Prag1, Ttc39b, Slc9a7, Tnfrsf1b, Top2a, Racgap1, Sytl2, Klra9, Cst7, Tgoln1, Cd7, Lyst, Kcnk5,
Heatr9, Eea1, 1700025G04Rik, Gm29216, Klrk1, Anxa6, Fgf13, Tmsb4x, Dapk2, Rab8b, Klra13-ps, Ptpn13, Slamf7, Wwp1, Klrg1, Hspa8, N4bp1, F2r, Bcl2, Itga1, Atp2b1, Cd28, Niban1, Ifitm10, Mapre2,
Gimap4, Luzp1, Gpr174, Myo1f, Ttc39c, Trip4, Ctsw, Ptpn4, Padi2, Ptpn12, Lancl3, Ms4a4c, Igf2r, Cnot6l, Fasl, Rnf125, Gzmm, Ifngr1, Ctsd, Ybx3, Ctla2a, Peak1, Mylip, AIM1, Anxa1,
Il10ra, Zyx, Wdr95, Aqp9, Fgl2, Ryk, Sh2d2a, Dock9, Ncald, Hipk1, Ptpn22, Itgax, Atp2b4, Ms4a4b, Ranbp10, Crim1, Gapdh, Arhgap26, Cdh1, Dennd4c, Osbpl3, Itm2a, Lrrk1, H2az1, Gpr183,
Ptprj, Gng2, Arl5a, Calm2, Ccl5, Tasl, Ly6c2, Arl4d, Klrc2, Igkc, Pogk, Jchain, Tm6sf1, Pde2a, Lair1, Lax1, Nptn, Ifng, Dusp5, Eomes, Nod1, Gsap, Vim, Nbeal2, Arap2

Down-regulated or lower (250):
Lbh, Tanc1, Aff1, Foxo1, Mical3, Noct, Rhoh, Tcf7, Calcrl, Add3, Chd4, Zfp53, Stat1, Sorcs2, Gm12185, Srebf2, Rnf19a, Pik3ip1, Mtss1, Gprc5b, Igtp, Map4k2, Grap2, Ccr9, Ggt1,
Cd247, Setx, Nfam1, Etv3, Pde4b, Gria3, Rab11fip1, Cnn3, Bach2, Cyth3, Btg1, Slamf6, Tnik, Lipa, Tet1, Ift80, Ifi213, Kif1b, Il6ra, BC094916, Timp2, S1pr1, Nab2, Dgka, Inpp4a,
Usp6nl, Sh3pxd2a, Pmepa1, Irf6, Pip4k2a, Ext1, Maml3, Rflnb, Tmie, Rasgrp1, RP24-560O24.2, Dtx1, Dapl1, Gramd1a, Rbm38, Zfp281, Dnm2, Idh2, Tsc22d3, Eng, Rere, Zfp773, Ldlr, Map7, Smc6,
Actn1, Ldlrap1, Ramp1, Stt3b, Mettl9, Zfp292, Sik1, Gbp4, Rapgef6, Hsdl1, Patj, Rai1, Cep97, Scml4, Dag1, Smc4, Pnrc1, Ralgps2, Tgfbr3, Gbp9, Tox, Tgtp1, Arhgef12, Gpcpd1, Peli1,
Rps17, Rpl31-ps8, Ets2, Tnfrsf14, Nrip1, Galnt6, Afap1, Mturn, Tlr1, Rab3ip, Rnf213, Slc43a2, Dhcr24, Camk4, Eps15, Nfix, Igflr1, Fbrs, Lrrc75b, Ccm2, Limd2, Slc6a19, Tgtp2, Osbpl8, Plekho1,
Med13l, Appl2, Usp28, H2-DMa, Ipcef1, Cxxc5, Ankrd11, Foxk1, Tpcn1, Prkd2, Ndrg3, Chst15, Wipf2, Ephx1, Saraf, St8sia1, Il6st, Lrig1, Ssbp3, Dusp10, Plcl2, Sfmbt2, Egr1, Treml2, Itk,
Chd2, Tet3, Tspan32, Rarg, Sgk3, Pik3c2a, Ripor2, Gtf2i, Tgfbr2, Orai2, Atp1b1, Utp14b, Gpr146, Cfap43, Adcy6, Arid4a, Pde3b, Evl, Ncf1, Als2cl, Npc2, Sun2, Gpr68, Slc28a2b, Foxp1,
Ifngr2, Zfp36l1, Kcna2, Slc12a7, Prrc2c, Ggta1, Trat1, Ntrk3, Trim56, Sh3bp1, Igfbp4, Abca3, Rnf167, Dntt, Irs2, Acvrl1, Sipa1l1, Sesn3, Selenop, Pdk1, Igf1r, Tdrp, Notch1, Gpr34, Ttc3,
Art4, Art2b, Bcl11b, Pecam1, Dpp4, Ptch1, Satb1, Ppic, Plekhg2, Bcl9, Rcan3, Setd7, Nlrc5, Ccr7, Sptbn1, Lrrc8a, Amigo2, Ehd1, Arhgef11, Sesn1, Pacsin1, Cd8a, Rgcc, Rictor, Fam78a,
Lypd6b, Arhgef1, Itgae, Nedd4l, Gsn, Tspan13, Xkrx, BC106179, Tcf20, Top2b, Cpm, Inpp4b, Hmgcs1, Gbp6, Trpm1, Lef1, Klf13, Slc16a5, Pced1b, Iigp1, Tank, Rapgef4, Akap13, Fam241a, Trib2

Gene list: Klrg1 Memory Combine Short-Lived GSE152841 1
Study: GSE152841
